# CPC007 VCAP 6H-trichostatin a-10.0

Organism: Homo sapiens
Source: Enrichr library LINCS L1000 Chem Pert
Set type: genes differentially expressed after treatment with a drug or compound
Resource: https://clue.io/

Up-regulated or higher (227):
GSTM1, MAP3K4, DUSP1, NR2F6, APOE, CALCRL, PRCP, PIGH, NRG1, AHCYL2, NFIB, CPNE3, CCDC59, BSPRY, EPHA3, DAG1, ZNF586, RMC1, ANXA2, P4HTM, AMDHD2, ZNF862, FCGR2C, AKR1C2, STUM,
PLS1, CEP170, TAF7L, CD8B, COPS7B, ASIC2, DPT, AURKA, CA12, PRKCQ, GOLGA1, CUL4B, ITGB4, H2AX, SLC37A4, TEX41, DCLK1, BMP15, CELSR3, CORO1A, TMEM97, NABP1, KRT10, KCNF1, GTF2E2,
ADAMTS7, C1QB, EI24, DLGAP4, B9D2, ARIH1, ZNF593, ARF3, ITGB3, AASS, APBA1, CD44, AP1G2, CEP72, MYOZ2, CDO1, CCR9, EDA, CTSS, PTPRF, DICER1, APAF1, FIS1, BZW1, CCDC144A,
ARHGAP29, DHRS12, ANKRA2, HTR5A, CNNM3, GNAI3, ISOC1, LAMA3, ANK1, CCR3, CA5BP1, ATXN2L, PPP6R1, PATJ, EPB41L1, EN1, ZNF91, PACC1, TEDC2, ANGEL2, ARL4C, NPTN, ACRV1, PTPN21, ALAS1,
KIR3DL1, ACAT2, NOTCH1, FGF5, APLNR, CDKN1C, MTERF3, DDX52, EPOR, CLDN15, KIF15, ARHGAP11A, ANGPTL2, C6orf120, ATP6V0A2, ALDH7A1, AGPAT1, RAB3GAP2, CCT6A, AZGP1, C1orf35, CDKN2A, CPN2, TLL2, ANXA11,
MAPKAPK5, PMPCA, ARHGAP33, POGLUT2, C10orf95, ACADL, ETAA1, FAS, COPZ2, HES1, NPM3, RASA1, MAGEB2, DMTN, GRTP1, ST3GAL6, CYP21A2, ARID1A, JMJD7, CEP85, GSC2, ALAD, GDF11, CRH, HSPH1,
OR10H2, C11orf71, PID1, TCP10L3, CSNK1G2, ANK3, RADX, PLPBP, ACAA2, DHX32, TJP1, FOSL2, CCNA2, CRISP1, RIPOR1, CAPN10, ALMS1, LOC100287387, APLP1, GRK6, DSG2, BEST2, NPM1, PPIL2, FKBP6,
COCH, SPAG7, XK, ATAD2, GABRA6, ADH5, ABCA5, CACNA1D, APIP, COL18A1, COL1A1, RPS6KA1, FBXO9, GDF10, LAMA1, DNASE1L3, ARHGAP35, FOXN3, PTPRC, CMPK1, CHRDL1, PDE4A, AP1S1, EXOG, MAP2K5,
ACKR4, BMP10, CCNA1, H2AC11, GNAQ, PNLIPRP2, FAM182B, GPAA1, MELK, AKAP9, C1QA, C6orf62, DNMT3L, EPS8L1, LAP3, ARHGAP28, MFF, GHR, ELK1, CDC14B, CCR1, ABCA6, C9orf40, GADD45A, DNAH3,
PRSS53, IMPG1

Down-regulated or lower (190):
AASDHPPT, ABL2, ACHE, ACO2, ACSBG1, ACSL5, ACTR2, ACTR5, ACVR1, ADCY2, ADD3, ADSL, AKAP9, AKT1, ALX3, ANXA2P3, AOX1, APC2, APOBEC1, ARAP2, ARHGAP25, ARHGAP33, ARHGAP44, ARID4B, ARL3,
ASAH1, ASB9, ASGR1, ASMT, ASPN, ATRX, ATXN1, AUH, AURKA, B3GALT1, BABAM2, BAD, BAZ2A, BBIP1, BLK, BMP4, BPHL, BRD4, C1QBP, CACNA1G, CADM4, CALML3, CAMK2B, CAMK2G, CASP3,
CCHCR1, CCL22, CCNC, CCNH, CD84, CDC14A, CDK5RAP3, CDV3, CEP135, CHD3, CHRNA4, CISD1, CLCA1, CLCNKB, CLEC4M, CLEC7A, CLIC3, CNDP2, COA1, COMMD9, CR2, CROCC, CSPG5, CTNND1, CYFIP2,
CYP1A1, CYP2A7P1, DAXX, DBI, DCAF11, DCAF7, DDX3X, DEGS1, DENND3, DFFA, DIMT1, DKK3, DKK4, DMAC2L, DNAH17, DNAJC4, DR1, DSP, EED, EFCAB14, EHD1, EIF3G, EIF4G1, EIF5A, ELAC2,
ELAVL1, ELK4, EMILIN2, EPHB1, EPO, ERG28, EYA2, FAM222B, FAU, FBXO11, FERMT2, FOXM1, FTSJ1, GAPDH, GFPT1, GLRX3, GNL3L, GPR137, GPR161, GRB10, GRIN1, GUCA2A, GZMB, H3C8, HBB,
HILPDA, HLA-DMA, HLA-DMB, HMGN4, HNRNPH2, HOMER3, HRC, HRH3, HUNK, IFNA14, IGFALS, IL17RC, IL6, INF2, ING1, JMJD6, KARS1, KCNJ13, KCNJ14, KNG1, KRT19P2, KRT4, LINC00574, LINC01565, LSR,
MAGI1, MAPKAPK2, METRN, MOG, MTCL1, MYL9, NALF2, NAV2, NFX1, NOSIP, NPR2, NUP133, NUP210, NUP93, NUS1P3, OXCT1, P2RY13, PAFAH1B1, PDE4DIP, PIGB, PIGK, PMM2, PRDX6, QTMAN, RAP1GAP,
RBM48, RECK, REEP5, RFX5, SCAND1, SHB, SMNDC1, SPTAN1, STAT5B, STC1, TRAPPC6A, TUBB6, UBE2L6, UBE3C, VPS72
